Set: LJP006 A549 24H-BI-2536-0.12
Species: Homo sapiens
Database: Enrichr library LINCS L1000 Chem Pert
Set type: genes differentially expressed after treatment with a drug or compound
Resource: https://clue.io/

Up-regulated or higher (48):
MAMLD1, EIF5B, AURKA, MT1H, TCL1A, HLA-DQA1, STAR, COL11A1, PMP22, H1-2, AKAP8L, CD44, ODC1, SERPINA3, ASS1, CHST11, PRMT1, H2BC21, MYO5A, RELB, MT1F, MT1E, H2AC6, COCH, GPM6B,
CXCR4, IL7R, TGFA, EGR1, MOK, H2BC4, NELL2, H2BC8, TLK2, PTGS1, CCDC85B, LEF1, MT1G, GPRC5B, RBM34, PODXL, MYBL1, FOSL1, H2BC5, MUC2, LTF, MT1X, FOLR1

Down-regulated or lower (101):
ABCA8 ABCG2 ACSL5 ACTG2 ADD3 ADGRG6 ADRB2 AKR1C3 ALDH3A1 AMACR ANG ANK3 ANXA4 APOD ARG1 C1R C1S C6orf62 CALD1 CD99 CDK1 CEACAM5 CES1 CFI CHEK2
CRIP1 CST3 CXCL14 CYB5A CYP4F3 DHRS3 DNAJB9 DPYD DUSP2 EAPP ECHDC2 ELF3 ENPP2 F2RL1 FAR2 FCGRT FGB FMO5 GATM GLUL GNG11 GULP1 HES1 HOPX HPGD
ID4 IL1R1 IMPA2 KCNJ15 LIPA LXN LYZ MAFB MAFF MDK MME MTHFD1 NAMPT NEDD9 NREP OLFML3 PLBD1 PLPP1 PLSCR4 POLE2 PSPH PTGS2 RAP1GAP RBBP4 RBPMS
RHOBTB1 RNASE4 S100A11 S100A8 S100A9 S100P SCP2 SERPINA1 SNAP25 SNRPE SOX4 SRGN SRSF6 STEAP1 TCIM TCN1 TFPI TIAM1 TOP2A TOPBP1 TXN UBE2C UGT2B28 VAV3 WEE1
WNT5A
